# salsolidin-2824

Organism: Homo sapiens
Source: Harmonizome dataset CMAP Signatures of Differentially Expressed Genes for Small Molecules
Set type: small molecule perturbation
Association: gene-small molecule associations by differential expression of gene following small molecule perturbation
Measurement: gene expression by microarray

Increased expression (100):
- MMP14 (matrix metallopeptidase 14)
- SCN11A (sodium voltage-gated channel alpha subunit 11)
- HSDL2 (hydroxysteroid dehydrogenase like 2)
- TNFRSF10C (TNF receptor superfamily member 10c)
- PLCL2 (phospholipase C like 2)
- BMP8B (bone morphogenetic protein 8b)
- MAPK8 (mitogen-activated protein kinase 8)
- SKP2 (S-phase kinase associated protein 2)
- MINDY3 (MINDY lysine 48 deubiquitinase 3)
- MYO1B (myosin IB)
- PDE6B (phosphodiesterase 6B)
- RHPN1-AS1 (RHPN1 antisense RNA 1)
- TBL1Y (transducin beta like 1 Y-linked)
- DNAJA4 (DnaJ heat shock protein family (Hsp40) member A4)
- PRB4 (proline rich protein BstNI subfamily 4)
- SYDE1 (synapse defective Rho GTPase activating protein 1)
- CASP2 (caspase 2)
- RALGPS2 (Ral GEF with PH domain and SH3 binding motif 2)
- LYL1 (LYL1 basic helix-loop-helix family member)
- PIP5K1A (phosphatidylinositol-4-phosphate 5-kinase type 1 alpha)
- CYP2C9 (cytochrome P450 family 2 subfamily C member 9)
- HEXA (hexosaminidase subunit alpha)
- OGA (O-GlcNAcase)
- ABHD18 (abhydrolase domain containing 18)
- LTBP4 (latent transforming growth factor beta binding protein 4)
- RNFT1 (ring finger protein, transmembrane 1)
- QKI (QKI, KH domain containing RNA binding)
- PTPN12 (protein tyrosine phosphatase non-receptor type 12)
- WDR76 (WD repeat domain 76)
- MAGI2 (membrane associated guanylate kinase, WW and PDZ domain containing 2)
- USP36 (ubiquitin specific peptidase 36)
- BTN3A1 (butyrophilin subfamily 3 member A1)
- ERN1 (endoplasmic reticulum to nucleus signaling 1)
- SYNE3 (spectrin repeat containing nuclear envelope family member 3)
- NOD1 (nucleotide binding oligomerization domain containing 1)
- MLLT10 (MLLT10 histone lysine methyltransferase DOT1L cofactor)
- ZNF419 (zinc finger protein 419)
- TULP2 (TUB like protein 2)
- BAIAP2 (BAR/IMD domain containing adaptor protein 2)
- CLN8 (CLN8 transmembrane ER and ERGIC protein)
- CXCR4 (C-X-C motif chemokine receptor 4)
- NAAA (N-acylethanolamine acid amidase)
- FYN (FYN proto-oncogene, Src family tyrosine kinase)
- SGK2 (serum/glucocorticoid regulated kinase 2)
- H6PD (hexose-6-phosphate dehydrogenase/glucose 1-dehydrogenase)
- C8ORF60
- MAOB (monoamine oxidase B)
- RABGAP1 (RAB GTPase activating protein 1)
- ZFP64 (ZFP64 zinc finger protein)
- LTBP2 (latent transforming growth factor beta binding protein 2)
- LGALS8 (galectin 8)
- PARD6B (par-6 family cell polarity regulator beta)
- TRAK1 (trafficking kinesin protein 1)
- IDS (iduronate 2-sulfatase)
- FMO4 (flavin containing dimethylaniline monoxygenase 4)
- HFE (homeostatic iron regulator)
- CCDC9 (coiled-coil domain containing 9)
- APLP2 (amyloid beta precursor like protein 2)
- ATM (ATM serine/threonine kinase)
- PPP1R10 (protein phosphatase 1 regulatory subunit 10)
- JHY (junctional cadherin complex regulator)
- ZMYND8 (zinc finger MYND-type containing 8)
- PVR (PVR cell adhesion molecule)
- MED18 (mediator complex subunit 18)
- ADRA1D (adrenoceptor alpha 1D)
- CFLAR (CASP8 and FADD like apoptosis regulator)
- H4C5 (H4 clustered histone 5)
- TRIM16 (tripartite motif containing 16)
- SPTLC2 (serine palmitoyltransferase long chain base subunit 2)
- MITF (melanocyte inducing transcription factor)
- APBA2 (amyloid beta precursor protein binding family A member 2)
- RPL18 (ribosomal protein L18)
- RPS6KA6 (ribosomal protein S6 kinase A6)
- CBL (Cbl proto-oncogene)
- SFRP4 (secreted frizzled related protein 4)
- BACH1 (BTB domain and CNC homolog 1)
- B3GNT4 (UDP-GlcNAc:betaGal beta-1,3-N-acetylglucosaminyltransferase 4)
- MINK1 (misshapen like kinase 1)
- EIF4EBP2 (eukaryotic translation initiation factor 4E binding protein 2)
- CCDC85C (coiled-coil domain containing 85C)
- POM121 (POM121 transmembrane nucleoporin)
- MAPK10 (mitogen-activated protein kinase 10)
- ZNF286A (zinc finger protein 286A)
- CD82 (CD82 molecule)
- ZNF652 (zinc finger protein 652)
- MCC (MCC regulator of Wnt signaling pathway)
- GINS4 (GINS complex subunit 4)
- SORBS3 (sorbin and SH3 domain containing 3)
- TMEM53 (transmembrane protein 53)
- GNL3L (G protein nucleolar 3 like)
- FGD1 (FYVE, RhoGEF and PH domain containing 1)
- MASP2 (MBL associated serine protease 2)
- CCN3 (cellular communication network factor 3)
- ZNF518A (zinc finger protein 518A)
- CAMK2B (calcium/calmodulin dependent protein kinase II beta)
- KCNH2 (potassium voltage-gated channel subfamily H member 2)
- AR (androgen receptor)
- DDX51 (DEAD-box helicase 51)
- RBM19 (RNA binding motif protein 19)
- USP34 (ubiquitin specific peptidase 34)

Decreased expression (97):
NAGPA, PPIP5K1, XK, MTMR6, ASAP1-IT1, PRKX, SSBP3, PAFAH1B2, HTR1E, PLEC, IFI35, BAGE, PLEKHA6, TTLL1, RNF31, CHRM3, IFT140, F2R, CHPF, DMTN, VASH1, RFNG, GTF3C5, BMERB1, NUDT18,
ZNF552, FOXRED2, SRPX, IRX4, EPN3, ZNF571, HDAC4, CLDN15, IFT70A, KIAA0319L, ANKRD40, MAST3, TRAPPC14, CEP170B, ZNF212, CORO2A, ORAI3, BMP4, CILK1, ADGRA3, FOXO1, POLH, AXIN1, PCDHB8, NCS1,
CLPP, ZFHX3, VASP, DGCR11, WDR25, CABIN1, STEEP1, MT1H, NPTX1, CRYBB2P1, CLUH, SCAMP4, BPGM, GNA14, XRCC3, GLI3, TRAIP, IQCE, RAB5C, SFXN1, TRABD, SFT2D2, IRF2, C1orf115, USP20,
IDI2-AS1, ATG9A, KLC2, TENT5C, DVL1, PCOLCE2, SND1-IT1, STARD3, OTUD3, TARP, YBX2, TWF2, TINF2, YY2, ULBP2, CLN6, FRS2, PLA2G3, HYI, GID4, SLC25A23, ADCY6
